# AGMAT

Organism: Homo sapiens
Source: Harmonizome dataset LINCS L1000 CMAP CRISPR Knockout Consensus Signatures
Set type: gene perturbation
Association: gene-gene associations by differential expression of gene A following perturbation of gene B
Measurement: gene expression by L1000 assay

agmatine ureohydrolase (agmatinase).  (NCBI Entrez Gene Database, 79814)

Increased expression (249):
SFRP1, QPCT, SMC1A, TGM2, FIS1, HSPA1A, KRT7, MSLN, PRAME, IPO13, NVL, RETREG1, ALDH1A1, TNFAIP3, GALNT14, CNPY3, KCNJ16, NME4, FLRT3, PNMA8A, GNAS, MAGED1, GRB14, LYN, HOXC6,
RABEP2, LAMC2, RARRES1, MMP1, STUB1, DEGS1, S100A8, NELL2, VLDLR, PFKP, MSMB, RNF128, ACAA1, RPS4Y1, CTPS1, BHLHE41, ITGA3, PLCB4, PEBP1, TGFA, DTX4, MFSD1, ST14, L1CAM, PIEZO1,
HNRNPA1, SIRPA, TUBB6, TMEM255A, IDH3B, TIMM13, GPNMB, DDR2, CYB5R2, MICAL1, CCND3, KCNJ15, HDLBP, CLDN1, LONP1, ZBTB38, CLEC11A, CD81, EIF6, MLXIP, ADGRE5, BID, AGTPBP1, CARMIL1, SORBS2,
FN1, ZFHX3, MYO6, SLC18A1, TRIM28, CST1, RFC5, SIDT2, PKD1P1, TM9SF3, CHST11, AACS, ADAMTS1, GRIA2, GPRC5A, TUFM, RGS5, SF3B2, SHTN1, PKP4, GSTP1, TMEM45A, RREB1, PRRG1, ACSL1,
FXYD5, FBN2, STX4, FGD6, ZDHHC7, NR2F2, DNAJB2, MMP7, AMIGO2, MYO5A, WDR6, EPCAM, EPS8, SLC7A7, TCF25, AHNAK2, THSD7A, NME3, PRNP, ARID1A, C3, BEX1, KRT18, SNHG32, AKAP8,
CDH1, PDZK1IP1, TPM2, C3orf52, ALDH3B1, ALDH3A1, CAPNS1, FOXE1, HSP90AB1, BRD2, LRRFIP1, FADS1, WFDC2, SPRR3, AUTS2, VCAN, HOMER2, SEMA3C, ITGB3, SYT1, ERBB2, WWOX, EIF4B, ANAPC5, TPPP3,
SAMD4A, TACC2, ADCY1, TMX4, NOP56, PTOV1, RBM5, CTSZ, SPG7, THBS2, E2F2, RIPK4, DDRGK1, NCOR2, PIK3IP1, ESR1, TFPI2, STX1A, RNF130, MKNK2, IQCK, SQLE, GALNT11, DZIP1, MSN,
PTPRM, MRPL23, MAGEA12, GRINA, ABCA3, SYNGR2, SLC3A1, HS3ST3A1, ADAMTSL3, TRAPPC12, NKX3-1, PPFIBP2, RNH1, LAMB1, AFF1, PLEKHA1, GNPTAB, PMEPA1, CYP24A1, FA2H, AP1S2, HACD1, NUP214, B4GALT4, ERP29,
GRHPR, SERINC5, COX4I1, COPG1, HOXC10, SMARCA2, ATRN, HNRNPU, KCNN2, GPC4, BPHL, LRP4, UCP2, UBA1, PLAAT3, PLK2, FXYD2, CST6, BAZ2B, CTBP2, GDF15, PAX8, TSC22D1, CSTB, SREK1,
TADA2A, EIF4G1, MACF1, DCBLD2, RAB17, SND1, MAST4, VIM, FARP1, MTA1, S100A11, STAT6, SLPI, DOCK9, TLE5, STEAP1, MTDH, TESC, PPFIBP1, CNIH3, HJURP, CTSS, YBX3, MLPH

Decreased expression (250):
NFATC3, SELENOP, CXCL14, MT1E, CHAC1, FST, TIMM22, RTN2, CLU, GJA1, IFI44, SIRT3, RPA3, HNMT, IFI44L, PSMD10, FCGBP, AGT, PCK1, GSTM3, GPM6A, IFI27, PLA2G2A, HS2ST1, IL1R1,
LCP1, FABP1, KDM5D, CSRP3, RNASE1, TMEM14A, IKZF1, CNTN1, CD69, MYB, AK4, NPR3, VTCN1, HIGD1A, GFAP, CD59, SPINK4, PID1, F3, SAMSN1, CNN3, IL17RB, IGFBP2, COL3A1, CLCA1,
APOB, IFITM1, TFPI, SKP1, FKBP1B, CEACAM1, PDGFRA, SPARCL1, SCRG1, EFHD1, IFI6, PPBP, SOX9, LRRC17, SLC26A3, CLEC2B, TMSB15A, EFEMP1, SERPINE2, BEX3, ISG15, ACADM, JCHAIN, GARS1, LAPTM4B,
MT1F, FSTL1, PDGFD, OASL, HERC5, SLN, MT1H, CLC, P2RY14, SLC16A1, ZEB1, REG3A, CDO1, IFITM2, IGFBP5, EIF1AY, SST, CADM1, GATM, VCAM1, SUPV3L1, MAN2A1, GPR37, AKR7A3, ARG1,
MRPS16, ACSL5, RSAD2, ADARB1, DDX60, RHOBTB3, SDC2, POLE2, SNAI2, DCXR, STAB1, HSDL2, THY1, FABP4, FGFBP1, GBP1, CASP1, TSPAN6, TCEAL9, GLUL, SCN3A, RPS5, DEFA4, TPBG, ZIC1,
MCUR1, MAT2B, LEPR, WLS, CPA3, MAPK6, GGH, F2RL1, H1-0, NAB1, CCNE2, COMP, FBXL12, CCL8, CXCR4, AKR1C3, PSTPIP2, ZG16, DNASE1L3, ID3, VPS72, ABCD3, TMEM50B, DKK1, FRZB,
MMP12, SLC15A2, LY96, AKR7A2, TMEM100, ID4, C4BPB, PENK, CD36, LGALS3, PTTG1, LTF, CA2, COMMD8, TTR, HPRT1, HPGD, ADI1, PRIM1, DCK, IGFBP6, TENT4A, MT1G, IFIT2, DEFA5,
PEG3, NXT2, LCP2, KCNJ2, PCSK6, LYVE1, TOX, LAGE3, KRAS, FABP5, AP3S1, CPVL, MRPS30, PCOLCE2, C5orf22, ADIRF, RASIP1, FASTKD3, MT1X, C1QA, HBD, TMEM176A, MT1HL1, FMO5, MYL12B,
IFI35, DAB2, ACSL4, PRDX4, IFIT1, CSRP2, PTPN7, CRABP1, ADK, SELENOF, DPM1, FEZ2, DIO2, CEACAM8, HSPA13, CCNB1, LTBP1, POLR2D, MAOB, PDLIM1, TMEM126B, CYP3A4, DAD1, MGAM, IFIT3,
ALOX5AP, UBE2E3, SPON1, KRT5, CD209, LRRC40, HEPH, RESF1, PITX3, NUSAP1, RGL1, AIF1, CP, GALNT1, CHI3L1, SRI, NDP, CYBRD1, LYRM1, MYBPC1, RNF167, NES, NAT1, CSF2RB, ACTB

Link: https://ncbi.nlm.nih.gov/gene/79814
